# Coordination Nfkappab Relb Crel GSE62559 1

Organism: Mus musculus
Source: Enrichr library RNAseq Automatic GEO Signatures Mouse
Set type: genes differentially expressed between conditions of a GEO RNA-seq study

Up-regulated or higher (250):
Rtn4, Nanos1, Hyi, Tagln, P2rx4, Cela2a, Kcnk5, Cdk19, Ets1, Trps1, Zfx, Cry1, Ifi204, 6430571L13Rik, Zfp429, Arap2, Me3, Card6, Top2b, Zfp958, Ctrl, Zfp212, Zfp748, Vgll4, Fbxo9,
Art4, Pou6f1, Pmepa1, Tom1, Hbb-bs, Antxr2, Akt3, Lamp1, Patj, Carhsp1, Atxn1l, Ifi211, Pea15a, Lin54, Stambpl1, RP23-9C19.1, Pik3c3, Tmem86a, Amy2a5, Cisd2, Spsb1, Nacad, Tshz1, Wdtc1, Itsn1,
Fmo5, Gm8369, Zbtb6, Baiap2l1, Svbp, Oasl2, Got1, Wasf3, Rsl1, Usp53, Rnf125, Bach1, Tmem19, Lrrc10b, Fh1, Hsd3b2, Rnaset2a, Cr1l, Itga6, Maf1, Avl9, Tpgs2, Prkar1a, RP23-457I3.2, Gm11868,
Edaradd, Prss12, Ulk2, Fibcd1, Gm15583, Trem1, Hhex, Gm20775, Zfp69, Zfp959, Stk26, Pafah1b1, Ski, Map3k5, Mfsd1, C87436, Prdm11, Hdac1-ps, Ifit1bl2, Scarb2, Tlnrd1, Gse1, Cdk5rap1, Cnbd2, Igkv4-73,
Zfp943, Zfp87, Ctse, Panx1, Ostm1, Prelid2, Lasp1, Gm10182, Slc9a1, Ppt1, Gm5398, Tasl, Ighv15-2, Tfdp2, Wdr81, Rara, Zbtb33, Foxo1, Tpcn1, Ddx25, Gm1043, Acsf2, Slc25a53, Coq8a, Hba-a2,
Gm44911, Xlr3b, Sqstm1, Ctrb1, Gpkow, Klf3, Scpep1, Ak7, Gm8752, Isy1, Cdv3-ps, Pnpla8, Tusc1, Faah, Ablim1, Hmga2, Odaph, Dcun1d1, Relb, Smap2, Gm8022, Nbl1, Gm5739, Marveld2, Pde2a,
Rab7, Dvl2, Slc35f5, Crisp3, Smarca2, P2ry14, Abcb1a, Lemd3, Hecw2, Pef1, Rhod, Gm14137, Slfn1, Nrdc, Zfp944, RP23-317B21.2, Sptlc2, Pde4b, Emilin2, Eeig2, BC094916, Socs5, Ripk1, Grpel2, Entpd5,
Ifngr1, Hba-a1, Gpr171, Mex3b, Ctdp1, H3c14, Zfp729b, Abcb9, Gm12944, Akap19, Hif1an, Stag2, Lgalsl, Ubn1, Gm12345, Bcas3, Nrcam, Cd93, Ighv8-5, Dock5, Gad1, Crebl2, Gm14176, Sap18, Rabgap1,
Clec16a, Xlr4b, Gm7871, Ssh2, Cela1, Sltm, Atp6v1d, Zfp84, Camk2b, Ranbp6, Rb1cc1, Tmem181b-ps, Slc35g1, Jak1, Ubxn2a, F8a, Miga1, Ppp1r10, Pja1, Zfp472, Steap3, Slc16a10, Klf8, Pdcd1lg2, Pnlip,
Zfp456, Numb, Manea, Xlr3a, Fth1, Jak2, Cadm4, Ctps2, Vps26a, B4galnt2, Leprotl1, Magi3, Lgals8, Eif2ak3, Jmy, Ttpal, Zfp507, Hif1a, Crisp1, Dynlt1b, Xlr4c, Adipor2, Dip2c, Arhgap26, Traf2

Down-regulated or lower (248):
1700010I14Rik, 2610318N02Rik, Aarsd1, Acot7, Adap1, Adgre1, Ago3, Agrn, Ahcyl, Anxa2, Anxa3, App, Arhgef39, Atp11a, Axl, Bak1, Bcl2a1b, Bcl2a1d, Bcl2l1, Bcl2l12, Birc5, Bora, Bub1, Bub1b, C2,
Cacnb3, Capn11, Ccna2, Ccr6, Cd200, Cd5l, Cdc25a, Cdca2, Cdca3, Cdca8, Cenpe, Cenpf, Cenpm, Cep85, Cfap74, Cflar, Clec11a, Cntln, Crim1, Ctsz, Cxcr3, Cyb5r4, Dhrs3, Dst, E2f7,
Eif3i, Engase, Entpd4, Entpd4b, Epb41l3, Epm2a, Erdr1x, Erich1, Espl1, Extl1, Ezh2, Fam110a, Fam177a, Fam177a2, Farsb, Fas, Fcer1g, Fgfbp3, Fscn1, Gbp2, Gm10076, Gm10132, GM10478, Gm10644, Gm10780,
Gm14165, Gm14399, Gm15446, Gm16867, Gm2011, GM21962, GM21967, Gm2420, Gm2539, GM28038, Gm45234, Gm5288, Gm5620, Gm5931, Gm6750, Gm7019, Gm8199, Gm8730, Gm9625, Gpn2, Grhl1, Grm6, Gtf2ird1, Gtse1, H60c,
Havcr1, Hdac1, Hdac7, Hivep3, Hmgn2, Iah1, Icam1, Ifi206, Ifi209, Ifi213, Ighg1, Ighg2b, Ighg2c, Igsf6, Igsf8, Il15ra, Il4i1, Inppl1, Ints1, Iqgap3, Itgb5, Jchain, Kif11, Kif14, Kif15,
Kif18b, Kif4, Ldlrap1, Loxl3, Lpl, Lrp1, Lrp5, Lurap1, Mafb, Maged1, Maoa, Map3k20, Mastl, Mcm2, Mef2b, Melk, Mertk, Mgll, Mid1, Mier2, Mki67, Mtap, Mybl1, Myo10, Mzf1,
Ncapg, Ncapg2, Ncaph, Ncf1, Neil3, Nhp2, Niban3, Nptxr, Nsdhl, Nudcd2, Nuf2, Ocrl, Oscp1, Pard6g, Pced1b, Pclaf, Pgls, Pgs1, Phactr2, Phlda3, Pidd1, Pif1, Pik3r6, Pimreg, Pkp3,
Plk1, Plxna1, Plxnb2, Pold2, Ppt2, Prxl2b, Psme2, Psrc1, Ptms, Pycr2, Racgap1, Rcan1, Rel, Rims3, Rassf4, Rplp0-ps1, Rtl5, Sap30, Serhl, Sfn, Sfxn1, Sh3bgrl2, Sh3bgrl3, Shank1, Shisa8,
Sirpa, Ska1, Slc11a1, Slc15a1, Slc40a1, Slc45a1, Slc7a8, Slco1a6, Sned1, Socs2, Sowahc, Spag5, Spc24, Spc25, Spo11, Srp54a, Srp54b, St8sia6, Stag3, Sting1, Styk1, Synj2, Syt11, Tada2a, Tbc1d4,
Tcam1, Ticam2, Timd2, Tlr12, Tmem109, Tmem18, Tmem254, Tmem267, Tnfrsf13c, Tomm40l, Top2a, Tpx2, Trim36, Trim46, Trpm4, Upb1, Vsig10, Wdr11, Ythdc2, Zbtb8a, Zfp248, Zfp296, Zmat3

Study: GSE62559
